Organism: Homo sapiens
Source: Harmonizome dataset CM4AI KOLF21J CRISPRi Gene Perturbation Atlas
Set type: gene perturbation
Association: gene-gene perturbation associations by differential expression of gene A following perturbation of gene B
Measurement: gene expression by RNA-seq

Increased expression (256):
PCDHB12, IFIT1B, TNFRSF9, XCL1, CLEC6A, FPR1, CFAP52, TEX35, PNPLA1, ARHGAP15, LMOD1, WDR87, CAMK2B, C10orf67, RAD21L1, EPX, PTGDR2, SCARA5, C9orf43, LMX1B, SPATS1, PCDHGA9, SMIM43, MSANTD5, CFAP65,
SPACDR, TRUB1, LRRC63, CDH1, PI16, LIPH, MNT, SPINK4, LY86, VTN, TBX20, ZNF98, USH1G, HLA-DPA1, CPLX3, P2RY8, UCP3, TAS2R19, NPAP1, RCBTB2, FGL1, FETUB, GDNF, GUCY2D, ZNF713,
HMX3, GRIA2, DIRAS2, ADAD2, ADAD1, CSMD3, SERPINA12, ADAMTSL2, SSTR1, UPB1, NOD2, TMEM121, TTLL2, TNFSF15, AP1M1, RGPD1, ADAMTSL5, SPATA31H1, AVPR1B, MAN2C1, RD3, ABCC12, ADRB1, WDR64, C10orf53,
GRAP, ZNF441, YIPF7, ELFN2, ERVW-1, PNMA6E, LINC02268, TMEM225B, CFAP107, H1-8, CCN5, NSG2, H1-6, H2BC1, ARMCX5-GPRASP2, LTF, PMP22, TMEM235, CKM, OLAH, THPO, DAO, NXPE1, IRF8, PCDHB10,
RAB44, ZNF575, MIP, SLC12A3, COX8C, NPIPB8, ABHD15, VSIG10, C7, NR0B1, CLDN22, GJD2, PIWIL3, LOC390937, LMOD2, DPRX, TMEM204, F2RL2, C2CD4B, NUPR1, AGXT2, ISLR, COMP, RGCC, AADAC,
FBXO40, CH25H, MYF6, PLGLB2, IL12A, TSPAN32, ZMYND10, ZMYND15, ZNF474, KRT15, ERMN, CLEC7A, MORC1, FRZB, ZFP92, CDRT15L2, KLK6, RIN1, KCNA2, CLEC18B, FKBP1C, TTC24, C22orf31, ADRA2A, ZPBP,
CCDC178, LRRC26, OR52N4, CAPSL, NKX6-2, CHRNA6, LRRC15, LY96, CFAP61, SLC4A8, ART1, TF, AGAP2, SIGLEC15, OTOP2, LGALS12, CFB, POU3F2, ALLC, NLRP8, POPDC2, RAB7B, MMP13, TRAF3IP3, KRTAP8-1,
MSANTD1, OR10G3, CYP3A43, ASCL3, CACNG3, TRIM64B, MPP4, ABCA4, CYP4A22, EPHB3, SGCG, CCDC87, ST8SIA4, SNAI2, FCGR3B, SLC28A1, MMP1, PIK3C2G, CHAD, ABCD2, KCNJ11, PSORS1C2, ANKRD2, RAVER2, EPO,
OTUD1, UBE2R2, PRPS2, SPICP3, BTG2, CLTA, ZNF180, UNC93A, POU2F3, METTL24, KMO, THOP1, KIF19, LAMB4, FGF16, PRR4, CLIP4, VASP, GM2A, LOXHD1, DLX4, ATXN3, MYO1B, RIMS4, LGMN,
ABCB10, DNAJB4, RNF220, RBPJL, CERK, WIZ, ANKS3, SMUG1, PTPN3, ASRGL1, HPRT1, ARID4B, CAMKV, HDHD3, MTNAP1, EP300, TADA1, P2RY1, ASTE1, QPCTL, NDUFA5, GNL2, TPI1, HNRNPA1, GFRA1,
TCF19, PNMA6A, MIPEP, FKBP6, FAM163B, RTCA

Decreased expression (104):
- DNAH6 (dynein axonemal heavy chain 6)
- PCDHA5 (protocadherin alpha 5)
- SMCO2 (single-pass membrane protein with coiled-coil domains 2)
- PPP5C (protein phosphatase 5 catalytic subunit)
- COX6B2 (cytochrome c oxidase subunit 6B2)
- SOX30 (SRY-box transcription factor 30)
- HPCAL4 (hippocalcin like 4)
- PF4V1 (platelet factor 4 variant 1)
- IL5 (interleukin 5)
- PSMA8 (proteasome 20S subunit alpha 8)
- CIROZ (ciliated left-right organizer protein containing ZP-N domains)
- SLC12A8 (solute carrier family 12 member 8)
- IFI6 (interferon alpha inducible protein 6)
- FAM89A (family with sequence similarity 89 member A)
- COLEC10 (collectin subfamily member 10)
- SCN2B (sodium voltage-gated channel beta subunit 2)
- NANOS3 (nanos C2HC-type zinc finger 3)
- BNIP2 (BCL2 interacting protein 2)
- BTN3A3 (butyrophilin subfamily 3 member A3)
- SLCO3A1 (solute carrier organic anion transporter family member 3A1)
- ZNF582 (zinc finger protein 582)
- LOX (lysyl oxidase)
- CACNA1I (calcium voltage-gated channel subunit alpha1 I)
- AKAP3 (A-kinase anchoring protein 3)
- SFXN3 (sideroflexin 3)
- GSG1 (germ cell associated 1)
- FES (FES proto-oncogene, tyrosine kinase)
- HRH1 (histamine receptor H1)
- ACP3 (acid phosphatase 3)
- SEPTIN7 (septin 7)
- RIBC1 (RIB43A domain with coiled-coils 1)
- TRIM6 (tripartite motif containing 6)
- MARCHF5 (membrane associated ring-CH-type finger 5)
- TENT5D (terminal nucleotidyltransferase 5D)
- LINC02560 (long independently transcribed non-coding RNA 2560)
- FYB2 (FYN binding protein 2)
- RIPPLY3 (ripply transcriptional repressor 3)
- LOC124903233 (uncharacterized LOC124903233)
- SLC7A9 (solute carrier family 7 member 9)
- TBC1D14 (TBC1 domain family member 14)
- KCTD12 (potassium channel tetramerization domain containing 12)
- SP100 (SP100 nuclear body protein)
- PABPC1L2B (poly(A) binding protein cytoplasmic 1 like 2B)
- REP15 (RAB15 effector protein)
- ZNF446 (zinc finger protein 446)
- KCNAB3 (potassium voltage-gated channel subfamily A regulatory beta subunit 3)
- PROC (protein C, inactivator of coagulation factors Va and VIIIa)
- POM121L2 (POM121 transmembrane nucleoporin like 2)
- GOLGA6L7 (golgin A6 family like 7)
- FAM222A (family with sequence similarity 222 member A)
- CTSO (cathepsin O)
- AJAP1 (adherens junctions associated protein 1)
- SLC22A31 (solute carrier family 22 member 31)
- SLC45A1 (solute carrier family 45 member 1)
- TCF24 (transcription factor 24)
- ARHGAP19 (Rho GTPase activating protein 19)
- SLC25A25 (solute carrier family 25 member 25)
- FABP5 (fatty acid binding protein 5)
- PARP16 (poly(ADP-ribose) polymerase family member 16)
- POLG2 (DNA polymerase gamma 2, accessory subunit)
- ATG2B (autophagy related 2B)
- DENND2A (DENN domain containing 2A)
- DNAJC25 (DnaJ heat shock protein family (Hsp40) member C25)
- CARD14 (caspase recruitment domain family member 14)
- EFNB1 (ephrin B1)
- SYTL2 (synaptotagmin like 2)
- SLC15A1 (solute carrier family 15 member 1)
- FAM120A (family with sequence similarity 120 member A)
- ELOC (elongin C)
- DCTN1 (dynactin subunit 1)
- PICALM (phosphatidylinositol binding clathrin assembly protein)
- PPP2R1A (protein phosphatase 2 scaffold subunit Aalpha)
- ARL15 (ARF like GTPase 15)
- SPIN2B (spindlin family member 2B)
- TCEANC2 (transcription elongation factor A N-terminal and central domain containing 2)
- RBBP6 (RB binding protein 6, ubiquitin ligase)
- PHC2 (polyhomeotic homolog 2)
- PLEKHG1 (pleckstrin homology and RhoGEF domain containing G1)
- IGDCC3 (immunoglobulin superfamily DCC subclass member 3)
- OSBPL7 (oxysterol binding protein like 7)
- C12orf56 (chromosome 12 open reading frame 56)
- ZNF34 (zinc finger protein 34)
- SCARB1 (scavenger receptor class B member 1)
- BAZ2A (bromodomain adjacent to zinc finger domain 2A)
- IGSF8 (immunoglobulin superfamily member 8)
- PRCD (photoreceptor disc component)
- ALPK1 (alpha kinase 1)
- ABO (ABO, alpha 1-3-N-acetylgalactosaminyltransferase and alpha 1-3-galactosyltransferase)
- ZNF48 (zinc finger protein 48)
- CALCOCO2 (calcium binding and coiled-coil domain 2)
- PNMT (phenylethanolamine N-methyltransferase)
- CCDC146 (coiled-coil domain containing 146)
- BSCL2 (BSCL2 lipid droplet biogenesis associated, seipin)
- WDR24 (WD repeat domain 24)
- RPF2 (ribosome production factor 2 homolog)
- CLDN1 (claudin 1)
- SDR39U1 (short chain dehydrogenase/reductase family 39U member 1)
- ATP6V1E1 (ATPase H+ transporting V1 subunit E1)
- WDR35 (WD repeat domain 35)
- SCO1 (synthesis of cytochrome C oxidase 1)
- ASPM (assembly factor for spindle microtubules)
- DNAJB5 (DnaJ heat shock protein family (Hsp40) member B5)
- NDUFAF8 (NADH:ubiquinone oxidoreductase complex assembly factor 8)
- ATR (ATR checkpoint kinase)

Gene list: CPEB3
cytoplasmic polyadenylation element binding protein 3.  (NCBI Entrez Gene Database, 22849)
